Rifaximin_SNU-423
Homo sapiens, Harmonizome dataset Tahoe Therapeutics Tahoe 100M Perturbation Atlas

Rifaximin perturbation in SNU-423 cell line (Tahoe Therapeutics)

Set type: drug perturbation
Association: gene-drug perturbation associations by differential expression of gene following drug perturbation
Measurement: gene expression by RNA-seq

Increased expression (100):
- MYH9 (myosin heavy chain 9)
- HSP90AB1 (heat shock protein 90 alpha family class B member 1)
- PGK1 (phosphoglycerate kinase 1)
- OGA (O-GlcNAcase)
- HNRNPA2B1 (heterogeneous nuclear ribonucleoprotein A2/B1)
- HSP90B1 (heat shock protein 90 beta family member 1)
- ITGB1 (integrin subunit beta 1)
- PDE10A (phosphodiesterase 10A)
- TRIO (trio Rho guanine nucleotide exchange factor)
- RPL7 (ribosomal protein L7)
- SOD2 (superoxide dismutase 2)
- NAV2 (neuron navigator 2)
- AHNAK (AHNAK nucleoprotein)
- DCBLD2 (discoidin, CUB and LCCL domain containing 2)
- ANXA2 (annexin A2)
- CANX (calnexin)
- HNRNPU (heterogeneous nuclear ribonucleoprotein U)
- RBM39 (RNA binding motif protein 39)
- TNIP1 (TNFAIP3 interacting protein 1)
- SPAG9 (sperm associated antigen 9)
- IGFN1 (immunoglobulin like and fibronectin type III domain containing 1)
- PABPC1 (poly(A) binding protein cytoplasmic 1)
- HUWE1 (HECT, UBA and WWE domain containing E3 ubiquitin protein ligase 1)
- NPM1 (nucleophosmin 1)
- APP (amyloid beta precursor protein)
- SMAD3 (SMAD family member 3)
- SPTBN1 (spectrin beta, non-erythrocytic 1)
- CENPF (centromere protein F)
- RPL26 (ribosomal protein L26)
- TMSB4X (thymosin beta 4 X-linked)
- CEP250 (centrosomal protein 250)
- AFDN (afadin, adherens junction formation factor)
- COL6A3 (collagen type VI alpha 3 chain)
- YWHAE (tyrosine 3-monooxygenase/tryptophan 5-monooxygenase activation protein epsilon)
- EEF2 (eukaryotic translation elongation factor 2)
- PHF3 (PHD finger protein 3)
- FLNA (filamin A)
- HNRNPA1 (heterogeneous nuclear ribonucleoprotein A1)
- PRELID2 (PRELI domain containing 2)
- THBS1 (thrombospondin 1)
- KCNMA1 (potassium calcium-activated channel subfamily M alpha 1)
- ZNF292 (zinc finger protein 292)
- BCLAF1 (BCL2 associated transcription factor 1)
- EEF1A1 (eukaryotic translation elongation factor 1 alpha 1)
- CALR (calreticulin)
- UBA6 (ubiquitin like modifier activating enzyme 6)
- MKI67 (marker of proliferation Ki-67)
- SFTPA2 (surfactant protein A2)
- PJA2 (praja ring finger ubiquitin ligase 2)
- RB1CC1 (RB1 inducible coiled-coil 1)
- SRGN (serglycin)
- KDM3A (lysine demethylase 3A)
- FN1 (fibronectin 1)
- SERINC1 (serine incorporator 1)
- HIVEP2 (HIVEP zinc finger 2)
- PLOD2 (procollagen-lysine,2-oxoglutarate 5-dioxygenase 2)
- PARP14 (poly(ADP-ribose) polymerase family member 14)
- HSP90AA1 (heat shock protein 90 alpha family class A member 1)
- HIF1A (hypoxia inducible factor 1 subunit alpha)
- GOLGA4 (golgin A4)
- LCORL (ligand dependent nuclear receptor corepressor like)
- CSDE1 (cold shock domain containing E1)
- MYL6 (myosin light chain 6)
- MX1 (MX dynamin like GTPase 1)
- DNAJC5 (DnaJ heat shock protein family (Hsp40) member C5)
- APLP2 (amyloid beta precursor like protein 2)
- STAG2 (STAG2 cohesin complex component)
- ANLN (anillin, actin binding protein)
- ARF4 (ARF GTPase 4)
- EGLN1 (egl-9 family hypoxia inducible factor 1)
- YBX1 (Y-box binding protein 1)
- NAP1L1 (nucleosome assembly protein 1 like 1)
- PPP1R15A (protein phosphatase 1 regulatory subunit 15A)
- RAD21 (RAD21 cohesin complex component)
- ELL2 (elongation factor for RNA polymerase II 2)
- EIF2AK2 (eukaryotic translation initiation factor 2 alpha kinase 2)
- FNIP1 (folliculin interacting protein 1)
- EIF4B (eukaryotic translation initiation factor 4B)
- STAT1 (signal transducer and activator of transcription 1)
- MIS18BP1 (MIS18 binding protein 1)
- DST (dystonin)
- MARK3 (microtubule affinity regulating kinase 3)
- CCBE1 (collagen and calcium binding EGF domains 1)
- RLF (RLF zinc finger)
- EEF1G (eukaryotic translation elongation factor 1 gamma)
- TMF1 (TATA element modulatory factor 1)
- FAM20C (FAM20C golgi associated secretory pathway kinase)
- NFE2L1 (NFE2 like bZIP transcription factor 1)
- TPX2 (TPX2 microtubule nucleation factor)
- HSPD1 (heat shock protein family D (Hsp60) member 1)
- WSB1 (WD repeat and SOCS box containing 1)
- RTN4 (reticulon 4)
- DSCAM (DS cell adhesion molecule)
- ATP13A3 (ATPase 13A3)
- EPB41L2 (erythrocyte membrane protein band 4.1 like 2)
- PRKDC (protein kinase, DNA-activated, catalytic subunit)
- BASP1 (brain abundant membrane attached signal protein 1)
- SQSTM1 (sequestosome 1)
- MORF4L2 (mortality factor 4 like 2)
- JAK1 (Janus kinase 1)

Decreased expression (100):
GAPDH TMSB10 VIM NDRG1 IER3 FTL MT2A EGR1 CD44 CTSD PHLDA1 FTH1 TPT1 GLIS3 ENO2 SPARC ZSWIM6 AGAP1 ZFP36L1 VCL RPS6 LOC112694756 MARCKS GPC6 HLA-B
PLIN2 MAGI2 IGFBP3 EGFR C3 UGCG UBE2E2 TANC2 EPAS1 CITED2 MT1X RPLP2 TAPBP VMP1 TIMP2 IFITM3 NAMPT INHBA RPS23 RPS24 HILPDA RPL7A RBMS3 RPS19 RPS2
NABP1 DIAPH2 HLA-E IGFBP7 IMMP2L AKAP12 RPL36A FAM193A BICC1 ABCA1 LGALS3BP ZMYND8 SRRM2 TMEM132D GNB1 NR3C1 RPL15 VEGFA PFN1 FOXP1 HLA-A GNAS HMGA1 S100A9 RPL32
STC1 TBC1D8 ANKRD1 CLMP MAML2 NFAT5 ASTN2 SOX5 JMJD1C AFF3 RPS3 IRAK2 SLC38A2 ZFYVE16 CXCL8 PKM SERPINE1 SOX4 TUT7 RAB7A PACS1 VDAC1 GPATCH8 RPS16 RPL36
